# Dosage Increase Responsivity Ameliorates GSE104775 2

Organism: Mus musculus
Source: Enrichr library RNAseq Automatic GEO Signatures Mouse
Set type: genes differentially expressed between conditions of a GEO RNA-seq study

Up-regulated or higher (250):
Rab32, Tifab, Galnt15, Man1c1, Itga5, Stat3, Ncf2, Siglecf, Laptm5, S100a6, Dap, Plce1, Slc11a1, Csf3r, Cxcl16, Rmp64, Acat2, Fcgr1, Poc1b, Rhoc, Adap2, Kcnk6, Abhd4, Cd180, Cx3cr1,
Agfg2, H1f2, Mt2, Mlc1, Tyrobp, Cd37, Hvcn1, Tlr4, Cd68, Postn, P2ry6, Abcc4, C1qc, Wdfy4, Itgam, Trem2, Wdr1, C1qb, Rbm47, Bcl3, Lyn, Cd53, Ikzf1, Fhip1a, Csf1,
Fcrl2, Inpp5d, Lyz2, Sparc, Lat2, Tle1, Gns, Hacd4, Phyhd1, Cd14, Hmgcs1, Dph1, Tnfaip8l2, Ctsb, Tbxas1, Sdc4, Usp18, Ctsh, Plau, Cybrd1, Igsf6, Lrig1, Aqp4, Gpx1, Lcp1,
Arhgap9, Tlr9, Nckap1l, Ccl9, Klhl6, Cd44, Man2b1, Ctsz, Spata13, Tlr13, Arhgap30, Hexa, H2-Ob, Vsir, Pbxip1, Unc93b1, Rpl10a, Gpr183, Rcsd1, Rasal3, Ncf1, Capg, Tcn2, Itgb5, Cd9,
Ms4a6d, Dhcr24, Lgals9, Uba7, Snx20, Psen1, Slc37a2, Adgre1, Irf8, Slc15a3, Clic1, Actb, Ctsa, Dhrs1, Prkcd, C4b, Tmem176b, Lpl, Ly86, Ntsr2, Ccl6, Mpeg1, Lgmn, Nrros, Sh3tc1,
Grn, C3ar1, Ncf4, Fdps, Cyth4, Lgals3bp, Cd320, Serpina3n, Clec5a, Rims1, Npc2, Cotl1, Msn, Blnk, Hck, Ifi30, Fcgr3, Vim, Ilk, Ptafr, Cd22, Stard4, Glipr1, Csf1r, Rab7b,
Spi1, Emp3, Pgrmc2, Cyp4v3, Arpc1b, Tgfbr2, Il1rl1, Sesn1, App, Ucp2, Lrch4, Ggta1, Limd2, Col16a1, Tnfsf13b, P2rx7, Elk3, Gdpd3, Myo1f, Ccdc88b, Tec, Bin2, Ptpn6, Edem1, Fdft1,
Cd84, Btk, Nlrp3, Ctsl, Hk3, Erich6, Ppcs, Hexb, Vmn2r1, Pdlim4, Orai3, Thy1, Tlr1, Scrg1, Ttc12, Slc14a1, Gm6548, H2ac19, Cd52, Styxl2, Frrs1, Itgax, Tmem176a, Gusb, Apobec1,
Tmem97, Tent5c, Rac2, Anxa3, Gmfg, Aspg, Gpnmb, Hcls1, Gpr84, Sqle, Rnaset2a, Arhgdib, Olfml3, C1qa, Itgb2, Fcer1g, Mfsd1, Slamf9, St8sia6, Castor1, Cd81, Tagln2, Pde2a, Ptprc, Chi3l1,
Lhfpl2, Msmo1, Cyba, Ctsc, Plek, Ctsd, Fcgr2b, Gfap, Lag3, Cd86, Lgi4, Cpe, Lpcat2, Kcne5, Mafb, Clu, Tlr2, Atf3, Spp1, Osmr, Pld4, Otop2, Anxa7, Creg1, Cd83

Down-regulated or lower (250):
Ly6g6e, Slc6a17, Pvalb, 5730455P16Rik, Rab9, Fam13c, Zrsr2-ps1, Gk, Aldh1a7, Kirrel2, Mapk8, Arap2, Nr4a1, Kif21a, Serpini1, Trmt10c, Kcnd2, Pdlim1, Zfp946, Zfp995, Dcp2, Ssb, Scel, Pnrc1, Phf3,
Cyp4f15, Cyria, Chsy3, Plch1, Zfp2, Mphosph10, Jun, Ppm1b, Mrpl32, Rif1, Nova1, Zfp397, Zfpm2, Syt1, Gpbp1, Akap17b, Dld, Zfp804a, Txndc16, Scyl2, Scg2, Gcc2, Ndst3, Tmem60, Pcdhga7,
Zfp141, Spry2, Gm10053, Cycs, Top1, Eif4g3, Zfp91, Zfp35, Calca, Rlig1, Col8a1, Senp6, Nrip3, Arid4a, Armcx4, Kcnip1, Ktn1, Adamts8, Sgcz, Spata7, Pcdhga11, Akap9, Nup54, Zfp780b, Tmem184c, Gucy2g,
Insyn2a, Spock3, Atp5pb, Gm18180, Lrif1, Lonrf1, Hipk3, Ccdc184, RP23-221P20.2, Ttc39b, Mrpl42, Orc2, Plcb4, Usp45, Ttc3, Septin7, Gm4631, Draxin, Zmym2, Phlda1, Cdh6, Pcm1, Calcrl, Dmd, Golga4,
Rprd1b, Eif3a, Rgs7bp, Cntln, Cav1, Ero1a, Syt4, Nap1l2, Hs6st3, Osbpl6, Srsf12, Slf1, Cibar1, Polk, Cobll1, Apln, Zfp874b, Trim59, Zfp433, Gpr149, Pde8b, Dusp6, Zcchc2, Pnma8c, Gm9531,
1700025G04Rik, Mmrn2, Arfgef1, Tmeff1, Deptor, Lrrc28, Ube2v2, Cox7a1, Efr3a, Bcl6b, Pex11a, Zbtb41, Nkain2, Smc6, Snx14, Pcdhga10, Vps13a, Pde1a, Ublcp1, Chga, Zfp947, Dscam, Dbpht2, Csnk1e, Mob4,
Cartpt, Ier2, Hspa4l, Ncoa6, Nrarp, Sltm, Eif5a2, Necab1, Zfp970, Terf1, Arhgap20, Cep126, Nr2e1, Egr1, Slc17a6, Lgr4, Abca5, Dek, Gmps, Reps2, Pik3r3, Rb1cc1, Zfp267, Etv1, Fos,
Kcnip4, Ccn2, Ccdc85a, Fktn, Prkcb, Angptl1, Dennd5b, Top2b, Gad1, Wdr36, Pdzd8, Scn1a, Zswim3, Btaf1, Kcnab1, Irf3, Ache, Rmnd5a, Zfp612, Enkur, Ehbp1, Cnst, Lgi2, Apold1, Rab27b,
Vegfa, Npat, Gpr3, Cdc42ep1, Tax1bp1, 3110001I22RIK, Ranbp6, Dr1, Slco1c1, Cd164, Plekha3, Btg2, Fgf12, Uchl5, Mme, Btbd17, Dnm1l, Cep170, Grm8, Zfp655, Ppp4r2, Plcb1, Zfp638, Pnoc, Tcap,
R3hdm1, Spag9, Gigyf2, Otud1, Gm3002, Dusp1, Fam241a, Pou3f4, Map3k9, Tubg1, Nab1, Gng8, Rwdd1, Erbb4, Ift38, Trpc1, Hsp90aa1, Rem2, Adcyap1, Zfp84, Hspa14, Myo5a, Sec62, Cort

Study: GSE104775
